Organism: Homo sapiens
Source: Harmonizome dataset LINCS L1000 CMAP CRISPR Knockout Consensus Signatures
Set type: gene perturbation
Association: gene-gene associations by differential expression of gene A following perturbation of gene B
Measurement: gene expression by L1000 assay

Increased expression (250):
IFI27, RPS4Y1, H2AC6, CA2, SIRT3, IFI44L, EIF1AY, TSPAN7, SNAP25, RHOB, SELENOP, LGALS3, TUBB2A, USP18, IFIT1, TBX2, ALDH5A1, GEM, ADPRM, XPO7, SLC16A1, RELB, SYT1, NUSAP1, BEX1,
ISG15, GJA1, SH3BGR, JAG1, SORD, EGR1, FRZB, CENPE, DNAJB9, GGH, CHI3L2, DNAJC12, POLE2, NAT1, IFI44, STC2, DRC9, TCTA, DMTF1, TXNDC9, IRF7, SDHAF3, NFATC3, MSMB, SKIC8,
TNFSF13B, GUCY1B1, CEP15, MX1, CD9, CGRRF1, PELI2, SLC25A46, IFIT5, LOXL1, HSPA2, BANK1, FLRT3, IFI6, NOTCH3, NPY, MYBPC1, DCTN4, LRRC17, MEN1, IGFBP5, PDE4D, LRRN3, NEDD9, KIFAP3,
SAR1B, LIPT1, IL13RA2, SPARCL1, ID3, CDH6, ASF1A, POPDC3, RSAD2, ATF3, AMACR, ENPP2, RETREG1, CCNG2, GPM6B, KCNE4, ESD, SERINC5, UCHL1, CHKB, PPP4R3A, CLDND1, KCNJ16, ENTPD1, ORC4,
AHI1, ACTR10, CHPT1, B4GALT6, KRT5, ID4, CKS2, TNFAIP6, DDX10, FAXDC2, TLR4, EGR3, PIP5K1B, STEAP1, PAK1, OAS2, CDCA4, SLC16A4, ATP6V1C1, PCLAF, PARM1, CTNNA2, MXI1, OAS1, ARG2,
LYRM4, HERPUD1, KDM5D, AQP1, OAT, AOC1, MPC2, ECI2, KCNJ2, CSGALNACT1, RNF14, PLGRKT, PRPF4, B3GNT2, NPR3, RCN2, SERPINI1, SCN3A, STK38L, SLC27A2, PKIA, TFDP2, NARS2, ABI2, MAT2B,
TMEM100, PREPL, RUBCNL, RAPGEF2, GRB7, NEK7, SACS, ENDOD1, ZMAT3, DNAJC6, CCNB1IP1, NOC3L, SYNJ1, LYST, SLC15A2, ATP6V1B2, GREB1, GAB2, FAS, MACIR, CENPU, DCK, NUDT6, DMAC2L, ZNF140,
ABCG2, TAL1, TDP2, CNOT8, EGLN3, EFNB2, IDH3A, THY1, PDGFC, HERC5, ZBED8, HILPDA, TSNAX, DENND1B, PAK1IP1, OCRL, TSC22D1, ATAD2, DCUN1D1, PRUNE2, SPARC, KLHL9, KRT1, ITM2C, USP15,
P2RY14, PTGDS, KRT6A, LAMP5, RCOR3, MBIP, CDKN3, ZNF267, ASTN2, MORC3, ATXN3, GNAQ, DRG1, RCHY1, LAMP3, HMOX1, ELL2, NEO1, YWHAH, SLC26A2, CNOT4, ZNF443, TMEM168, GATM, SIAH2,
HCRTR1, GLRX5, DNAJC15, MTERF1, GCA, MARCHF7, EXOC5, SSX2IP, SPATA7, EPHA4, LAMTOR3, ATP6V1D, TCTN3, CCN3, SH3YL1, PPIP5K2, COX7A2L, PWP1, PPM1D, PTPN22, CLCA1, NSUN3, ID2, KLF10, PPP2R3C

Decreased expression (249):
C3, EIF5A, SFRP1, MGLL, GOLGA8A, AMIGO2, MAGEA3, GPX2, AZGP1, PSCA, KRT7, CES1, PLK1, KRT23, TSPO, SERPINB5, MFAP5, ADIPOQ, PLPP2, ADH1B, TGM2, LCN2, S100A8, ACTG2, PLAAT3,
LIMCH1, FABP4, CP, F3, ALB, MYH11, PEG3, CHP1, TRIM29, SDC1, CD163, HSD17B2, POLR2D, PODXL, CFH, CFD, RARRES2, MBL2, IRAK1, APOB, PTGIS, SYNM, C1R, CD14, TMEM158,
PERP, C1QB, NNMT, GREM1, ITPR3, PLIN1, MMP2, CDCP1, ZNF91, DEPTOR, ACKR3, FST, SLPI, SMC1A, KRT18, IL7R, DCN, TIMM22, GCHFR, CARD10, CALR, GPC3, MYO6, GABRE, TNFRSF25,
SNAI2, AGR2, NUPR1, IKBKE, POLR2E, SSH3, PIP, LMNB2, PDGFRA, AKR1B1, IRS1, IGFBP1, RHOD, PPP2R1B, VSIG4, ELF5, POU2AF1, SCGB2A1, HOXB2, FZD2, GSTA1, ACSL1, GAS1, TFF1, IGF2BP3,
ALDH1A1, SAA4, LGALS13, SLIT2, UPK1B, CNN1, SERPINE2, FXYD5, S100A9, IKZF1, DGKZ, TGFB1I1, ADGRG6, ASPH, C4BPB, KANK1, MAGEA12, NUAK1, TM4SF1, TRIM44, RARRES1, IDO1, CRP, TFF2, MFAP2,
PROM1, TMEM45A, RNPS1, SNCA, NACC2, RBPMS, MUC16, STK25, SNRNP70, AP3D1, AMH, CAPN15, PIR, PXDN, TCN1, MPZL2, HOMER3, CGA, GPX3, IGFBP6, EML3, FADS3, LAPTM4B, SPINK1, CDC34,
SRD5A1, KRT8, L1CAM, PLAAT4, ARPC1B, TBL1X, PPP1R14B, MET, NT5E, TMT1A, SCRIB, PPARG, IL15RA, CSNK1E, PLK2, ARHGEF40, TOX3, EHBP1L1, PLLP, AGPAT2, ABLIM1, ABHD17A, DOCK9, UCKL1, AK1,
SLC29A1, NDRG2, CDV3, THBS2, BMP4, HP, SVEP1, PPP1CA, FGFBP1, FBP1, AHSG, HNRNPM, PITX1, CCDC92, GAS6, EPB41L4B, LTBP2, CILP, P2RX5, MS4A4A, SGCE, CSNK1G2, FAM50A, MBD2, BTG1,
ACADVL, DUSP4, SKIC2, CD52, FMO2, KCNN4, MT1X, PDZD2, OBSL1, MB, SPON2, RGS13, MOCOS, FZD10, PAN2, PDGFRL, TUBA4A, PBX1, ANXA10, MUC4, APOC3, TMEM134, CYB5R2, CXCL9, SOD2,
TGFB1, POLDIP2, TLE5, LONP1, HYOU1, CFB, TNS3, PFKFB3, STS, COL15A1, GNAI2, CBX6, HNRNPA3, SLC25A24, RPL10, TLE2, MT2A, PLEKHJ1, FLII, CYBA, ATP6V0E2, RUNX3, SFRP4, TYMP

Gene set: PHLDA2
pleckstrin homology-like domain, family A, member 2. This gene is located in a cluster of imprinted genes on chromosome 11p15.5, which is considered to be an important tumor suppressor gene region. Alterations in this region may be associated with the Beckwith-Wiedemann syndrome, Wilms tumor, rhabdomyosarcoma, adrenocortical carcinoma, and lung, ovarian, and breast cancer. This gene has been shown to be imprinted, with preferential expression from the maternal allele in placenta and liver. [provided by RefSeq, Oct 2010] (NCBI Entrez Gene Database, 7262)
Link: https://ncbi.nlm.nih.gov/gene/7262
